Organism: Homo sapiens
Source: Enrichr library L1000 Kinase and GPCR Perturbations
Set type: genes differentially expressed after knockdown, knockout, mutation or overexpression of the named gene
Resource: https://clue.io/

Up-regulated or higher (300):
AAK1, AARS1, ABCC10, ACBD4, ACTL7B, ADAMTS7, ADAR, ADCYAP1R1, AFF3, AGAP2, AIRE, AKAP13, ALPG, ALPI, ALX4, ANXA11, ANXA2P1, APBB1IP, APC2, APOL5, ARSD, ASH1L, ASIC3, ATP11A, ATP2A2,
ATP6AP2, ATP8B3, AVPR1A, AVPR2, BCL2L10, BMP10, BOK, BRD7P3, BRSK2, BTN2A3P, C13ORF41, C6orf47, CACNA1B, CACNA1G, CACNA1I, CACNG5, CASS4, CBR1, CCDC40, CD2BP2, CD84, CDK7, CDKL5, CEACAM21, CEACAM3,
CEMP1, CFAP410, CHERP, CHRD, CHRNA4, CHRNE, CLCN1, CNOT4, COL19A1, CPLX2, CPNE6, CRX, CRYBA4, CRYGC, CSNK1G1, CTF1, DBP, DCLK2, DDO, DENND6B, DGCR11, DKFZP434C153, DLGAP2, DLX6, DNAH9,
DNAJC4, DOC2A, DRD3, DYRK1A, EDA, EDEM1, EMX1, ENTPD2, ERBB3, ERICH1, EVX1, FAM50A, FGF21, FGF22, FGF6, GABRA2, GIPR, GLRA1, GLRX, GON4L, GP9, GPR162, GRK1, GSTT4, GUCA1B,
H1-1, H2AC13, H2AC4, H2BC11, H2BC3, H4C2, H4C6, H4C8, HAND2, HCRTR1, HDLBP, HEYL, HGC6.3, HMGCL, HNF1A, HPCAL4, HSD17B14, HSPA1A, HTR1A, HTR1D, HTR7, HTR7P1, HUWE1, IDS, IGHG1,
IKBKE, IKZF1, IL22RA1, IL23A, INPP5K, INTS3, IQSEC2, IRGC, ITGB3, ITPK1, JAK3, JPH3, KCNH1, KCNJ4, KCNQ3, KCNQ4, KIAA0509, KLF17P1, KPLCE, KPNA6, KRT3, LAGE3, LAMA1, LAP3, LIM2,
LIMK1, LINC01565, LOC100287483, LOC79999, LY6G5C, LYPLA2, LYPLA2P1, LZTS1, MADD, MAPK4, MAST2, MBL1P, MEPE, MGAT5, MPIG6B, MSI1, MTMR10, MUC1, MYH14, MYH15, NAGLU, NCAN, NCOR2, NECTIN1, NEU2,
NEURL1, NEUROD2, NGB, NOD1, NOP14-AS1, NPAS1, NPTXR, NSUN7, NTN3, OCM2, OMP, OPRD1, OPRL1, OR1F2P, OR1G1, OSGIN2, OTOF, PAK6, PARP3, PBOV1, PCDH1, PCYT1B, PDX1, PGPEP1, PHKG1,
PHYHIP, PIK3R5, PKD2L2, PLK3, PLOD3, PNP, POLG, POU3F3, POU6F1, PPAN, PPARD, PRDM8, PTGS2, PTPN21, PTPRJ, PYGO1, QTGAL, RAB7A, RAP1GAP, RBM12B-AS1, RECQL5, REEP2, RELB, REST, RGS6,
RGSL1, RING1, ROM1, RRAS, RS1, RSPH14, RUNDC3A, RUNX2, RXFP3, S100A4, S1PR2, SCN2B, SCTR, SHH, SIGLEC8, SIRPB1, SLC12A4, SLC12A5, SLC16A8, SLC18A3, SLC25A14, SLC35C1, SLC35F6, SLC6A11, SLC6A13,
SLC8B1, SLC9A3, SMPD1, SORBS3, SP100, SP3P, SPEF1, SQSTM1, STK38, STMN3, SYNGR4, SYT5, TAPBP, TAPT1, TBX10, TBXA2R, TCP10L3, TEP1, TFIP11, THRA, TIGD6, TLE6, TLR4, TMEM140, TNXB,
TRBV10-2, TRIM17, TRPC7, TSNAXIP1, TSSK1B, TTC23, TUT1, TXNRD3, UBR4, UCP3, UNC45A, VDR, VPS9D1, VSX1, WRAP73, ZBTB7A, ZFR, ZHX3, ZMYND10, ZNF205, ZNF358, ZNF407, ZNF446, ZNF471, ZNF821

Down-regulated or lower (300):
ABCB11, ACADL, ADAM22, ADAMTS20, ADARB2, ADRA1A, AFF2, AKIRIN2-AS1, AMELY, ANAPC1, ANKRD34C, APIP, ARK2N, ASF1B, ATG12, AUNIP, AURKB, B3GAT1, BAG4, BIRC5, BLTP3B, BUB1, C14ORF56, C16orf95, CA5A,
CASC3, CCKAR, CCNA2, CCNB2, CD5L, CDC25C, CDCA3, CDCA8, CDH20, CDK1, CDT1, CEACAM4, CENPA, CENPN, CEP43, CHAF1A, CHAF1B, CHRNB3, CIRBP, CLEC4E, CLN6, CNOT3, CNOT9, COBLL1, COL4A3,
COL4A4, COPS3, COPS7B, COQ3, COQ7, CPS1-IT1, CPSF7, CRADD, CRISP1, CRKL, CRYBB2P1, CT55, CTAGE1, CYLC1, CYP2B6, DBT, DCAF15, DCAF17, DEFB126, DENND1B, DHFR, DHODH, DICER1, DPM1, DSCC1,
DUT, EDRF1, EEF1G, EFCAB11, EFR3B, EIF5, ELK4, ELOVL6, ENOSF1, ENTPD7, EPM2A, ERI3, ESPL1, EXOSC2, FAM76A, FANCA, FANCI, FAU, FEN1, FER, FOXD2, FUS, GABRG3, GABRR1, GCFC2,
GFM1, GID4, GMNN, GNRHR, GPATCH4, GPX5, GRM7, GRPEL1, GTSE1, H2AJ, H2AX, HADH, HCG4B, HDAC3, HEMK2, HJURP, HNRNPD, HNRNPU, HOXD13, HOXD9, HS3ST3B1, HSPA8, HUS1, HYDIN, ID2B,
IFNA10, IFNA2, IL5RA, INCENP, IRGQ, ITGB3BP, JPT2, KCNA1, KCNMA1, KDM1A, KIAA0087, KIF11, KIF15, KIF2C, KLHL20, KLHL22, KLK15, LETM1, LHCGR, LINC00574, LLPH, LOC100130331, LOC100131510, LOC441204, LOC647070,
LOC81691, LPA, LRAT, MASP2, MATN1, MBTPS2, MCAT, MCF2, MCM7, MIR600HG, MKI67, MLLT10, MPP2, MRPL22, MRPS16, MSH6, MTA1, MTNR1A, MTNR1B, MXD3, MYCBP, MYCNOS, MYO15A, MYO19, MYT1,
NASP, NCBP1, NOX3, NPM1, NR1I3, NUP188, NUP37, OPA1, OR12D2, OR2J2, OR3A3, PACC1, PAH, PCNA, PDE10A, PDPR, PGAP2, PHF2, PIAS2, PIDD1, PIGH, PLA2G2E, PLAA, PLK4, POLDIP3,
POP4, PPARA, PPP2R2D, PPP3CB, PRO2012, PRPF4, PRPS1L1, PSMA2, PSMC2, PSMD5, PTPN14, PTPRK, PTTG3P, PUF60, PURG, QSER1, RAD51, RAD51B, RAD54B, RAD54L, RARB, REG1CP, REV1, REXO4, RPA1,
RPIA, RPL24, RPL27, RPL30, RPL32, RPL39, RPL7A, RPL9, RPS10, RPS12, RPS14, RPS15A, RPS18, RPS23, RPS24, RPS3A, RPS4X, RPS6KA6, RPS6KC1, RPUSD2, RREB1, RRM1, RRP8, SARDH, SENP3,
SENP5, SETD4, SF3A2, SFT2D2, SH3TC2, SIVA1, SLC25A17, SLC25A30, SLC25A42, SLC30A4, SLC35F5, SLC39A9, SLC75A1, SLC7A2, SLCO1A2, SMARCC1, SMIM2, SMIM8, SNHG20, SNRPA, SNRPD1, SPINT3, SRSF1, SUV39H2, SYPL1,
TAAR3P, TAF6L, TAT, TCF20, TDRKH, TEDC2, TEX15, TIMM9, TOP3A, TP63, TRAIP, TRMT2A, TRPC3, UNC5C, USP46, VPS26C, WDR18, WRAP53, ZCCHC4, ZNF234, ZNF287, ZNF343, ZNF609, ZNF613, ZNF639

Gene list: AURKB knockdown 96h HT29
